CRCGN014_HEPG2_3H:M09
Homo sapiens, Harmonizome dataset Carcinogenome Chemical Perturbation Carcinogenicity Signatures

2-(chloromethyl)pyridine.hcl 39.4 um perturbation at 3 h in HEPG2 (Carcinogenome)

Set type: small molecule perturbation
Association: gene-small molecule perturbation associations by differential expression of gene following small molecule perturbation
Measurement: gene expression by L1000 assay

Increased expression (25):
ABCC5 HOXA10 ABHD6 PRR15L MLLT11 UBQLN2 CHMP6 PPARG NUDT9 MNAT1 SATB1 CYCS ATP11B RPS6KA1 HOXA10-HOXA9 SQOR KIF20A TNIP1 HEBP1 TREM1 ERO1A NR1H2 RAB4A PNPLA3 UBE2A

Decreased expression (23):
HSD17B11, CCNB2, MAPK13, VAT1, CCDC86, YTHDF1, CCNB1, EIF5, POLR2I, SUPV3L1, OXA1L, TLR4, AZGP1, ZNF586, LDHD, PECR, CNDP2, SCAND1, TCEAL4, TMEM147, LHFPL2, ATP6V1D, SRD5A1
